SA-243276
Homo sapiens, Enrichr library LINCS L1000 Chem Pert Consensus Sigs

Set type: genes differentially expressed after treatment with a drug or compound
Resource: https://maayanlab.cloud/sigcom-lincs/#/Download

Up-regulated or higher (247):
SAR1B AFP ITGAE PLS1 LARP6 TBC1D9B CTSS TCEA2 PDP1 CAST TMSB15A CRBN COL11A1 CCND2 ARPC5 C3 ZBTB38 FOXG1 TMEM126B SRGN COX5B AKR1C1 PLCB1 IGBP1 PLPPR1
F13A1 ORC1 PRAME MMD LY96 HLA-E FABP1 MN1 RBM3 NR1D2 ANO3 HMGN4 LAMC1 JUP GLB1 MAGEA12 HHEX WASF1 AP2B1 HLA-B SNUPN TMEM14B POLR2K ITGB3BP FHIT
LEF1 SPATS2 CYCS STXBP6 HLA-C CKS2 MAGEA3 SELENOT SRC FBN2 ID3 RSL24D1 CFI SEMA3C CXADR SMARCD3 IGFBP6 NAT1 STXBP2 NID2 NCAPD2 HPCA CDC45 AGRN SERPINA1
TXNIP FAM3C PNKP IFI16 MYBPC1 DCK KRT15 SMYD3 AR LMO2 BEX4 CEMIP ARG2 VTCN1 CMTM6 MPC2 VLDLR MDK CD48 SUCLA2 PSMA5 VEGFC TPST2 MET RECQL
BTG3 FXYD5 SCG5 FHL1 WNT5A VIM DBN1 NR0B1 MGAT2 CASP10 WIF1 OPHN1 HOXD1 TMEM106B COMMD8 CRABP2 CSNK2A2 SELENOF COL4A6 S100A9 ADORA2B AUH ESR1 ELK3 PTPRG
DNTT CLGN COL4A5 ZNF277 PLIN3 PTPRO NRIP1 PTTG1 SH3GLB1 PSMD10 MYO5C REEP5 LAPTM4B AMIGO2 AKR1C3 NRGN APIP FRMD4B CD200 ID1 ADD3 CDC42 TXNDC9 MYH10 IGFBP5
CD74 MAOA PARP4 MMP11 MYRF CITED1 PLEKHA5 ATP6V1D CD52 FBXO34 RAB33A TFPI2 G3BP1 ECM1 NT5E UBE3C APOC1 ISG20 SALL1 AKAP11 TMEM243 MME ACTA2 EFNB3 MZB1
PSMA3 PDE4A PDCD10 CTSB SMC1A IRS1 S100A8 PLS3 VBP1 NDUFB5 CD38 OLFM4 IPO13 COPS4 GYPC PTPRM EVI2A IL7R MRPL22 MAP2K6 GJA1 NDFIP1 PDGFC THBS1 NEK2
HLA-F NQO1 CLCA4 CASP1 PSMB3 TSPAN6 NUDT11 ACVR1 MAGEA6 ENO2 SFRP1 ENC1 SH3GL3 PDE8B KRT20 CDC20 YPEL1 SCD5 UTRN PFKM ARMCX1 ATP5F1C SSX1 PLAT ACSL4
TRIM2 TSPAN13 STC1 CHMP5 KRAS SLC25A24 PPP3CB CD2AP PFDN5 PCLAF PTK7 CAPZA2 GPR88 GSTO1 DUOX2 DAZAP2 DYNLT1 EXT1 MDFIC HSPA13 HMMR STX8

Down-regulated or lower (247):
ABCA5, ABCG1, ABLIM1, ACKR1, ACOT7, ADAM28, ADGRG2, ADGRG6, AGTR1, AIF1, AKR7A3, ALDH1A1, AMPD3, ANK2, ANXA3, AQP3, ARG1, ASCL1, ASPA, ATP8B4, AZGP1, BMP2, BTBD3, BTG1, C7,
CACNA1A, CACNB2, CADM1, CALCA, CALML3, CALML5, CAPN6, CCL4, CD36, CDIPT, CDKN2A, CFD, CGA, CLU, COL14A1, COL2A1, COL3A1, COL9A3, COLEC11, CORO1A, COXFA4L2, CPA3, CPE, CRISPLD2, CRYAB,
CSRP2, CST7, CTSG, CXCL12, CXCL13, CXCL14, DAAM1, DDB2, DDX3Y, DEGS1, DHCR24, DIXDC1, DKK1, DMD, DNAJB2, DNAJB6, DNAJC12, DNASE1L3, DPT, DSG1, DVL1, EDF1, EFNB2, EGLN3, EIF1AY,
ENPEP, EPB41L3, EPHA3, EXOSC10, EXPH5, FABP4, FABP5, FABP7, FADS2, FAM107A, FASTKD5, FCGR3B, FLVCR2, FMOD, FOSB, FOXN3, FRZB, GAL, GAREM1, GAS7, GATM, GNA14, GPM6A, GPM6B, GPR183,
GSTA1, GSTT1, HAL, HLA-DQA1, HMGCS1, HNRNPH3, HOMER3, HSPA2, HSPA5, HSPB8, HSPE1, HTATIP2, IGF1, IGF2BP3, IMPA2, INSR, IRAK1, IRF8, IRS2, IRX5, KAZN, KCND3, KCNE4, KDM5D, KHK,
KLF4, KLF6, KLHL21, KRT1, L1CAM, LCAT, LIMCH1, LPCAT1, LRCH4, LRRC41, LSM5, MAF, MAOB, MAP7, MARCKS, MCAM, MCOLN1, MEIS1, MGAM, MGLL, MTUS1, NADK, NAV2, NEBL, NES,
NFATC3, NFIB, NID1, NOP56, NPIPB3, NPTX1, NR2F6, NRCAM, OLFM1, P2RY13, PACSIN2, PALMD, PAPSS2, PBLD, PBX3, PCDH9, PCSK6, PDLIM2, PEBP1, PEG3, PFKL, PKP1, PLA2G4C, PLAAT3, PLCG2,
PLEK, POLR2I, POSTN, PPIF, PRUNE2, PTGER4, PTHLH, PTP4A2, PWWP3A, PXDC1, QDPR, QPRT, RAPGEF5, RASA4, RASIP1, RBM15, RET, RGS1, RGS5, RNASE3, RNASE6, RNASET2, RND3, RPS4Y1, RRS1,
RUNX3, S100P, SCAF4, SCG2, SCGB1D2, SCGB2A2, SCRG1, SERTAD2, SH3YL1, SLC36A1, SMCO4, SMPDL3A, SOBP, SOWAHC, SOX9, SPARCL1, SPATS2L, SPOCK2, SPRY2, SRD5A1, SRPX, SRSF6, STAB1, SWAP70, SYBU,
TACC1, TARP, TCN1, TENT5A, TFRC, TIMM22, TLR4, TM9SF3, TMT1A, TPD52, TSC22D2, TTC39A, TUBB2A, TUBB2B, TXNL4A, U2AF1, USP47, VNN1, WFDC1, WWTR1, ZBTB16, ZBTB20
